Organism: Homo sapiens
Source: Harmonizome dataset LINCS L1000 CMAP CRISPR Knockout Consensus Signatures
Set type: gene perturbation
Association: gene-gene associations by differential expression of gene A following perturbation of gene B
Measurement: gene expression by L1000 assay

Increased expression (249):
GNAS, GAPDH, DSP, MAGEA3, TGFBI, DYNLL1, CXCL14, PMP22, AMIGO2, CLEC3B, AKR1C2, KRT17, SFTPB, SFN, PLAAT3, LY6E, CCND1, KANK1, MET, AKR1C1, ADGRF5, HSPB8, PERP, MGLL, TIMP1,
RRAGA, SKIC2, SSBP2, TM4SF1, S100A2, SLC75A1, KRT18, CA12, MTUS1, SPRED2, APOD, SDC4, AHNAK2, PPL, SLC20A1, LIMCH1, AKR1C3, LCP1, AMDHD2, LAMA5, TIMM22, EMP2, ACTN4, INHBB, HPGD,
MLPH, NCOR2, MX1, PLXND1, TCTA, CST6, FBLN2, LMNA, SPON2, SDC2, CP, PTGS2, EMP3, KRT8, KRT14, EMP1, NNMT, S100A10, MAGEA1, IL6, TSPAN4, NOTCH2NLA, ACADVL, C3, FN1,
TNFRSF10B, MAGEA12, PKD1P1, MX2, CCL19, KLC1, MAEA, LPCAT1, RBM6, SYNM, NXN, PTP4A3, MYBPC1, MID1, SMAD7, ELOB, PLPP2, STC2, FGFR1, GGA1, PLCB3, KRT7, DNAJB2, ARHGAP29, PLIN2,
TNS3, NPIPA1, EML3, TLE1, U2AF2, ATP5ME, HMG20B, IGSF3, STK25, RAMP1, TRIO, ENTREP1, ARHGEF40, SFTPA2, SETD5, PLEC, FARP1, EHD2, IGFBP1, HMGN3, MSX1, PIGG, GLA, ADIRF, PLXNA1,
AKT1, HSPA1A, UBA1, LDOC1, RFTN1, SNRNP70, REV3L, LGALS1, DNAJA3, FSTL1, HOXC10, MITF, ISG15, RET, EZR, NEAT1, EVA1B, SCAF4, AGR2, MTCL1, PPP1R3C, TENT4A, MYBL1, AGAP1, GRHPR,
SERPINA1, CYP2B6, TSPAN9, EXOC3, ABCG1, LRPAP1, IER5, CHST7, ITIH5, SMARCC2, SEPTIN10, TPPP3, FOXD1, SASH1, PRAME, ZDHHC11, ANXA5, PNN, AMOTL2, RABEP2, NPEPL1, AQP3, TNC, DKK1, SCD5,
FZD2, TXN, NELFA, IL11RA, RHOBTB3, FIS1, MAGEA4, SPRY1, COL1A1, PCGF3, LAMB2, PTN, SCGB2A2, AXL, DOCK9, ADRB2, FABP4, TGM2, RBM26, GAREM1, AOPEP, PPARG, PCDH17, TBL1X, MICALL2,
LEF1, DKFZP586I1420, IFI6, S100A4, ADCY9, C11orf24, CBX1, TNIP2, SF3B2, UBR4, TWIST1, PGGHG, INPPL1, IGF1R, PDGFA, COL7A1, COLEC12, MAB21L1, CCNG2, DEGS1, HOPX, SOHLH2, MAOA, RBPMS, NDE1,
TIMP3, USP7, PRDX1, RHBDF1, PEG10, APOB, NDUFV1, FNBP1, OLFML2A, DAAM2, RNASE1, FHIP2B, TACC3, PFN2, SRRT, FAM193A, COL9A3, GABRE, C4BPA, BTBD3, COL4A2, IFI44L, MYO6, TSKU

Decreased expression (250):
LXN, LCN2, PAK1, RARRES1, LTF, PRKACB, ADD3, WDR7, S100A8, GCA, EVI2A, TARP, RGS4, SFRP4, MAP3K5, S100A9, CST7, PPBP, MNDA, CDH3, CXCL12, NUDT4, ALCAM, HBD, PCSK1N,
WASHC4, TCN1, CALB1, DEFA4, PDZK1IP1, LY96, MGAM, GUCY2C, CSGALNACT1, CSRP3, MMP12, CTSS, MARCKS, VNN1, CA2, ARID4A, MPO, B3GNT2, SNCA, EIF5A, MYO1C, CD48, ERAP2, PIP5K1B, SLC2A5,
CXCL8, HSPD1, FAR2, STEAP1, SLC4A1, CDC42, PADI2, CDK14, RNF144A, CCN2, SULF1, IFITM1, ARG1, SKAP2, S100P, ACAT2, RHOB, GYPC, ANXA1, SLC16A1, GLIPR1, CFI, PRG2, ARHGAP15, IL2RG,
IDI1, RNF167, PEG3, CD52, ZFP36L2, GNPTAB, FYB1, ANXA3, CLC, SELL, ACSM3, CYBB, BPI, COG7, GZMA, LPAR6, RARRES2, TCEAL2, PTGER4, GATM, OPTN, S100A12, CCNG1, RRM2, PRTN3,
SV2A, SLC15A2, MSMO1, GLUL, XK, CEACAM8, CYTIP, LYZ, THBS1, PF4, PCYOX1L, PTPRZ1, RLIG1, ALDH1A3, ACTN1, ELANE, IFRD2, MRS2, GZMK, AK4, GPM6B, CCNA1, RNASE6, BCL11A, CCK,
GPR65, BBOX1, MMP9, YPEL5, DNTT, DNAJB9, TARBP1, CEMIP, TXNDC9, ATP6V1D, SPON1, TRIB2, GALNT1, KIFAP3, PPP3CB, C7, BCL2A1, RNASE2, MMP8, TMEM106B, PRKCQ, SRGN, FCN1, NEFH, EAF2,
NMRK1, PTPN22, SLA, AHSP, SRPRB, KRCC1, KYAT3, HSD11B2, CRELD2, ME2, LAPTM5, MAT2B, GALNT3, ITGA4, SH3YL1, ZNF652, ALOX5AP, PRKCH, WIPF1, LST1, H2AC6, AOC1, SH3GL2, GALC, FAM171A1,
DCXR, IL7R, KLRB1, DACT1, RCAN1, TPM4, DAXX, DHRS3, GPR171, PDE4B, PLAU, NRCAM, S100A7, PDP1, FCGR3B, USP46, ARMC1, THY1, ENC1, CXCL1, CITED2, CANX, BST1, ADPRM, KLF10,
SYT1, PPP2R3C, SMC6, HMGCR, ATP10B, RPRD1A, CD2, FUT8, PLP1, DIAPH2, CASP4, TCEAL1, CCNA2, SCG5, SLC2A3, PRKAR2B, CLEC4A, NCAM1, RASGRP1, LRRC17, GATA6, CHAC1, APOL2, LTBP1, MS4A3,
NDFIP1, VSNL1, ID4, DDX11, LDAH, TMEM47, LCP2, SLC44A4, ALDH5A1, TADA2A, MCTP1, GASK1B, TIMM9, UGP2, CD74, CORO1A, RRS1, IARS2, ATG5, TNFAIP3, NOX4, MYO5A, THBS2, C1orf54, ZFAND1

Gene set: MOB3A
MOB kinase activator 3A.  (NCBI Entrez Gene Database, 126308)
Link: https://ncbi.nlm.nih.gov/gene/126308
